Organism: Mus musculus
Source: Enrichr library Gene Perturbations from GEO
Set type: genes differentially expressed after knockdown, knockout, mutation or overexpression of the named gene
Resource: http://www.ncbi.nlm.nih.gov/geo/

Up-regulated or higher (248):
2700079J08Rik, 2810025M15Rik, Acads, Acat1, Adm, Adora2a, Agpat3, Ahcy, Ahsa1, Aimp2, Aldoa, Anxa2, Ap1s1, Aprt, Arl3, Arln, Atf4, Atp5f1c, Atp5mc1, Atp5mc3, Atp5me, Atp5mf, Atp5mj, Atp5po, Aurkaip1,
Banf1, Bex2, Bnip3, Bsg, Bud31, Calm1, Calr, Cavin2, Ccnf, Cct7, Cdk1, Cdk4, Cdsn, Chchd10, Chchd2l2, Chtf8, Cks1b, Cks2, Cope, Cops3, Cox14, Cox6b1, Cox6c, Cox7a2, Cox7c,
Cox8a, Coxfa4, Crabp1, Crip1, Cryzl1, Cyc1, Cyrib, Dbh, Dctpp1, Ddit4, Ddost, Ddx39b, Dnajb1, Dohh, Dynll1, Dynlt1a, Egln3, Eif3k, Eif5a, Eno1b, Eno2, Erh, Etfb, Fam162a, Fau,
Fkbp2, Fuom, Galk1, Gapdh, Gch1, Gdf15, Cycs, Gm10221, Gm12481, Gm16374, GM19974, Gm2710, Gm6788, Gm8225, Gm9790, Gnb2, Gpx4, Gstm5, Gstp1, Gtf2e2, H2ac23, H2az1, H3f3a, H3f3b, Hax1,
Hebp1, Hk2, Hmgb1, Hmgn2-ps1, Hpf1, Hprt1, Hspa5, Htr3a, Ier3, Kdg4, Lbr, Ldha, LOC100503055, Lsm3, Lsm4, Manf, Mcm2, Mcm5, Micos10, Micos13, Mif, Mrpl20, Mrpl23, Myl6, Ndrg1,
Ndufa1, Ndufa11, Ndufa13, Ndufa8, Ndufb11, Ndufb3, Ndufb9, Ndufv3, Nfkbia, Nop10, Nt5dc2, Oaz1, Oaz1-ps, Odc1, Ostc, P4ha2, P4hb, Pafah1b3, Park7, Parl, Parp1, Pbk, Pcbd1, Pcna, Pfkl,
Pfn1, Pgam1, Pgk1, Pgls, Pgm2, Phb1, Phf10, Phgdh, Phpt1, Pin1, Pkm, Plod2, Polr2l, Pomp, Ppa1, Ppia, Ppp1ca, Ppp1r14b, Prdx1, Prelid1, Psat1, Psenen, Psma7, Psmb3, Psmb5,
Psmb6, Ptma, Pttg1, Rack1, Ranbp1, Rbx1, Ret, Rgs4, Rhox2a, Rhox5, Rpl10a, Rpl22, Rpl24, Rpl36al, Rpl37a, Rpl38, Rpl7, Rpl7a, Rpl8, Rps15, Rps18-ps6, Rps2, Rps6-ps4, Ruvbl2, S100a10,
Sae1, Sap30, Sbf2, Sdhb, Sec61g, Slc16a3, Slc2a1, Slc2a3, Smdt1, Sncb, Snrnp25, Snrpb, Snrpc, Snrpd2, Snrpe, Srm, Srsf5, Stmn1, Sub1, Suclg1, Taf10, Tagln2, Tcp1, Timm13, Tk1,
Tma7, Tmem147, Tmsb10, Tpi1, Tpm4, Tuba1b, Tubb3, Tubb6, Txn2, Ube2c, Ube2s, Uba52, Uck2, Ufsp2, Uqcr11, Uqcrb, Uqcrc1, Vdac1, Vdac2, Vdac3, Vps28, Xbp1, Ywhae

Down-regulated or lower (352):
Bclaf1, Sod1, Ppp2r1a, Hbp1, Ube2v1, Gm6402, Rps6ka2, Copa, Eif3a, Emc3, Dbn1, Rplp2, Fbxw11, Pacsin2, Rpl3, Pld3, Snx17, Vps26a, Wdr6, Polr2b, Cltc, Ucp2, Rtn4, Tdg, Atp6v0c,
Snhg6, Ddx1, Scg3, Cst3, Gabarapl1, Ctsz, Rpl39, Mrfap1, Tmco1, Arih2, Psmd1, Rpl27, Ifi30, Nbea, Selenow, Akap12, Mylip, Hectd1, Slc39a7, Gm10268, Cnot1, Cct4, Sec14l1, Tle5, Atp5pf,
Magee1, Hnrnpab, Plekhb2, Rps3, Msmo1, Gnai3, Tesc, 6820431F20Rik, Uqcc3, GM20253, Phox2a, Nisch, Ubb-ps, Nup93, Lamtor3, Tkt, Cct6a, LOC100044627, Hnrnpk, Sh3bgrl3, Rab7, Zfp526, Supt5, Rpl21, Gm19579,
Csnk1d, Calm2, Rps13, Rps24, Tceal9, Litaf, Marchf6, Tcl1b3, H3f5, Mapk8ip2, Ube2n, Fbxo8, Gpbp1, Atp1a1, Cnppd1, Dkk3, Gm13430, Usp34, Adipor2, Rps27rt, Stmn2, Vbp1, Pdcd4, Vim, Asl,
Rpl35a, Eif3f, Wbp11, Ccdc47, Copg1, Lmbrd1, Laptm4a, Ddb1, Rps3a1, Rbbp7, Sdcbp, Fth1, Matr3, Resp18, Peg3, GM19558, Serinc1, Cd9, Impact, 2610005L07Rik, Kansl2, Bex1, Prmt1, Ets2, Snhg8,
Naca, Kdm1a, Rps12, Grina, Arpc3, Tecr, Gm10335, Ywhag, Fus, Slc38a1, LOC100503721, Rps25, Ewsr1, Eif4b, Prnp, Cdc16, Grn, Slc39a6, Prmt2, Rsu1, Copb2, Zc3h14, Psmc5, Cs, Asah1,
Rab11b, Ubr5, Rpl31-ps12, Ywhaz, Gprasp1, Prkar1a, Acat2, Gm11702, Dnajc8, Cct5, Ctsd, Cacybp, Rps23, Ndrg4, Rps8, Tacc2, Atp6v1d, Grpel1, Bcar1, Rpsa, U2af1, Crmp1, Cmbl, Sat1, Pcbp4,
Tbrg1, Eef2, Golga2, Pgd, Scg2, Mrps6, Pcp4, Tprg1l, Dvl1, Ephx1, Tmem131, Wasf1, Ampd3, LOC630855, Slc38a2, Cnn2, Gnl3, Pdia3, Ctsl, Rpl5, Fkbp1a, Rpl27a, Egr1, Basp1, Ero1a,
Rabggtb, Psmc2, Baiap2l1, Rps11, Ctnnb1, S100a6, Hmga1b, Hspd1, Snhg1, Snrnp27, Pcbp1, Enc1, Dctn2, Thumpd1, Ap2m1, Fdps, Chac1, Azin1, Hcfc1r1, Rpl19, Apbb1, Tbpl1, Ampd2, Rpl22l1, Tomm5,
Saraf, Vps4b, Reps1, Itm2b, Got2, Rabgap1, Dhx15, Slc8b1, Eif3d, Srebf1, Rplp0, GM19420, Rrp1, Sez6l2, Actr2, Kdelr1, Sptan1, Eef1a2, Ap2b1, Rps5, Gm10709, Utp3, Aamp, Utp4, Xpot,
Polrmt, Nucleolin, Arl2bp, Ppp1r10, Snap25, Atp6ap2, Scarb2, Rps15a, Sf3a2, Eif3c, Trim35, Sec23a, Eif4h, Pcnp, Capn6, Bco1, Hnrnpa1, Tmed9, Rraga, Nupr1, Rpl28, Cd81, Ppargc1b, Pcbp3, Cdk2ap1,
Zfp622, Rpl35, Tmx1, Vapa, Nup88, Ndfip1, Eef1b2, Polr1c, Eif1, Mybbp1a, Ubc, BC094435, Adnp, Eif3g, Cnbp, Chgb, Ppp2ca, Akr1b1, Vamp3, Myc, Hspa8, Lin28a, Clint1, Rpl23a, Mpnd,
Supt16, Gm12191, Rps18, Scd2, Itm2c, RAB1, Lix1, Ftl1, Ptgs1, Hspa4, Lypla2, Cstb, Rps28, Blcap, Cyb561, Pabpc1, Ipo7, Dynll2, Olfm1, Eif4a1, Rere, Nars1, Atp6v1f, Hmgcs1, Gm5643,
Mgat4b, Sars1, Pmp22, Slc47a1, Fem1b, Nono, Usp10, Sdf2, Gdi2, Dgkz, Npm1, Rps27a, Rpl37rt, Atp1b3, Rps29, Gpr19, Rpl36a, Slc16a1, Ctnna1, Prr13, Noct, Gas5, Ddx17, Sqstm1, Rpl17-ps10,
Arpc2, Sgta

Gene list: Tcof1 KD mouse GSE1956 sample 182
Study: GSE1956
